CRCGN015_MCF10A.TP53.M_24H:J01
Homo sapiens, Harmonizome dataset Carcinogenome Chemical Perturbation Carcinogenicity Signatures

hydrazobenzene 101.98 um perturbation at 24 h in MCF10A.TP53.M (Carcinogenome)

Set type: small molecule perturbation
Association: gene-small molecule perturbation associations by differential expression of gene following small molecule perturbation
Measurement: gene expression by L1000 assay

Increased expression (21):
RRS1, CNRIP1, CCNA1, COMP, ABCC5, KDM5D, EIF1AY, SQOR, GATA2, FGFR4, DDX3Y, ACAA1, HBA1, RNMT, SEH1L, SMYD2, USP9Y, PSMD10, CHMP1B, OLFML2B, TIPARP

Decreased expression (25):
- NGRN (neugrin, neurite outgrowth associated)
- NSDHL (NAD(P) dependent 3-beta-hydroxysteroid dehydrogenase NSDHL)
- HMG20B (high mobility group 20B)
- DHRS7 (dehydrogenase/reductase 7)
- NAA10 (N-alpha-acetyltransferase 10, NatA catalytic subunit)
- KDM5C (lysine demethylase 5C)
- ZRSR2 (zinc finger CCCH-type, RNA binding motif and serine/arginine rich 2)
- KDM6A (lysine demethylase 6A)
- KRT14 (keratin 14)
- SMC1A (structural maintenance of chromosomes 1A)
- UBA1 (ubiquitin like modifier activating enzyme 1)
- WNT16 (Wnt family member 16)
- MFSD12 (major facilitator superfamily domain containing 12)
- RAD51C (RAD51 paralog C)
- EOLA1 (endothelium and lymphocyte associated ASCH domain 1)
- MCAM (melanoma cell adhesion molecule)
- USP9X (ubiquitin specific peptidase 9 X-linked)
- GABRE (gamma-aminobutyric acid type A receptor subunit epsilon)
- MRNIP (MRN complex interacting protein)
- TMEM187 (transmembrane protein 187)
- BACH2 (BACH transcriptional regulator 2)
- FAM3A (FAM3 metabolism regulating signaling molecule A)
- PIK3C2B (phosphatidylinositol-4-phosphate 3-kinase catalytic subunit type 2 beta)
- TNFRSF21 (TNF receptor superfamily member 21)
- BCAP31 (B cell receptor associated protein 31)
